Organism: Homo sapiens
Source: Enrichr library LINCS L1000 Chem Pert
Set type: genes differentially expressed after treatment with a drug or compound
Resource: https://clue.io/

Up-regulated or higher (83):
- CPD (carboxypeptidase D)
- GYS1 (glycogen synthase 1)
- GRIK1 (glutamate ionotropic receptor kainate type subunit 1)
- FBXL12 (F-box and leucine rich repeat protein 12)
- CDC27 (cell division cycle 27)
- AURKA (aurora kinase A)
- ARID5B (AT-rich interaction domain 5B)
- MNAT1 (MNAT1 component of CDK activating kinase)
- FTSJ1 (FtsJ RNA 2'-O-methyltransferase 1)
- FAIM (Fas apoptotic inhibitory molecule)
- ENTREP3 (endosomal transmembrane epsin interactor 3)
- ADRA2B (adrenoceptor alpha 2B)
- FLNA (filamin A)
- FAM149B1 (family with sequence similarity 149 member B1)
- PHKB (phosphorylase kinase regulatory subunit beta)
- ZZEF1 (zinc finger ZZ-type and EF-hand domain containing 1)
- CEP72 (centrosomal protein 72)
- ZC3H7B (zinc finger CCCH-type containing 7B)
- APOOL (apolipoprotein O like)
- EMC7 (ER membrane protein complex subunit 7)
- ZRSR2 (zinc finger CCCH-type, RNA binding motif and serine/arginine rich 2)
- LAP3 (leucine aminopeptidase 3)
- ARHGAP35 (Rho GTPase activating protein 35)
- BCR (BCR activator of RhoGEF and GTPase)
- TRIM13 (tripartite motif containing 13)
- NOS3 (nitric oxide synthase 3)
- HEMK1 (HemK methyltransferase 1, mitochondrial release factors N(5)-glutamine)
- ARHGAP33 (Rho GTPase activating protein 33)
- ABCD3 (ATP binding cassette subfamily D member 3)
- ARL6IP1 (ARL6 interacting reticulophagy regulator 1)
- VAV3 (vav guanine nucleotide exchange factor 3)
- AMDHD2 (amidohydrolase domain containing 2)
- EN1 (engrailed homeobox 1)
- SMC1A (structural maintenance of chromosomes 1A)
- CCKAR (cholecystokinin A receptor)
- POLR1HASP (POLR1H antisense, pseudogene)
- BRD3OS (BRD3 opposite strand)
- HOMER2 (homer scaffold protein 2)
- CDH3 (cadherin 3)
- NHLRC2 (NHL repeat containing 2)
- DDX4 (DEAD-box helicase 4)
- FLT1 (fms related receptor tyrosine kinase 1)
- ZNF84 (zinc finger protein 84)
- CEP76 (centrosomal protein 76)
- NOTCH1 (notch receptor 1)
- DTL (denticleless E3 ubiquitin protein ligase adapter)
- HIC2 (HIC ZBTB transcriptional repressor 2)
- KIF5B (kinesin family member 5B)
- ZNRF4 (zinc and ring finger 4)
- JPT2 (Jupiter microtubule associated homolog 2)
- FOXC2 (forkhead box C2)
- ATP2B1 (ATPase plasma membrane Ca2+ transporting 1)
- ZZZ3 (zinc finger ZZ-type containing 3)
- ACSF2 (acyl-CoA synthetase family member 2)
- CARMIL1 (capping protein regulator and myosin 1 linker 1)
- H2BC8 (H2B clustered histone 8)
- ADD3 (adducin 3)
- KRT10 (keratin 10)
- ESR1 (estrogen receptor 1)
- CASKIN2 (CASK interacting protein 2)
- SGF29 (SAGA complex associated factor 29)
- CACNA1I (calcium voltage-gated channel subunit alpha1 I)
- CRBN (cereblon)
- ADH5 (alcohol dehydrogenase 5 (class III), chi polypeptide)
- APOE (apolipoprotein E)
- ZNF148 (zinc finger protein 148)
- UBE2C (ubiquitin conjugating enzyme E2 C)
- FOXRED2 (FAD dependent oxidoreductase domain containing 2)
- HNF4G (hepatocyte nuclear factor 4 gamma)
- ATP1A1 (ATPase Na+/K+ transporting subunit alpha 1)
- CCL25 (C-C motif chemokine ligand 25)
- EPOR (erythropoietin receptor)
- COIL (coilin)
- PLCE1 (phospholipase C epsilon 1)
- IGHM (immunoglobulin heavy constant mu)
- NRP2 (neuropilin 2)
- ZNF839 (zinc finger protein 839)
- NALF2 (NALCN channel auxiliary factor 2)
- EDA (ectodysplasin A)
- C5 (complement C5)
- KRT12 (keratin 12)
- SMYD3 (SET and MYND domain containing 3)
- DDX28 (DEAD-box helicase 28)

Down-regulated or lower (14):
- FAM234B (family with sequence similarity 234 member B)
- BNIP3 (BCL2 interacting protein 3)
- B4GALT7 (beta-1,4-galactosyltransferase 7)
- IFT81 (intraflagellar transport 81)
- ITGB4 (integrin subunit beta 4)
- DIMT1 (DIM1 rRNA methyltransferase and ribosome maturation factor)
- BAIAP2 (BAR/IMD domain containing adaptor protein 2)
- ARHGAP15 (Rho GTPase activating protein 15)
- AHNAK (AHNAK nucleoprotein)
- COPE (coat protein complex I subunit epsilon)
- CHKA (choline kinase alpha)
- AOX1 (aldehyde oxidase 1)
- FOXM1 (forkhead box M1)
- PRPF18 (pre-mRNA processing factor 18)

Gene list: CPC014 PC3 6H-c3930-10.0
